# Subcutaneous Endothelial-Ago1-Knockout Ec-Ago1-Ko Littermates GSE136910 2

Organism: Mus musculus
Source: Enrichr library RNAseq Automatic GEO Signatures Mouse
Set type: genes differentially expressed between conditions of a GEO RNA-seq study

Up-regulated or higher (250):
0610030E20Rik, 1600014C10Rik, 4930523C07Rik, A930033H14Rik, Abcb5, Abi3bp, AC139131.1, Acer2, Acot2, Acsm3, Acss3, Adam18, Adam3, Adgrg3, Agbl3, Agmo, Akap12, Aldh6a1, Amotl2, Amy1, Angpt1, Ankef1, Ankrd29, Apcdd1, Apol6,
Ar, Por, Asah2, Atosa, BC035947, BC067074, Blcap, Bmyc, Bnc2, Btbd8, C1s1, C2, Cadps2, Cbx7, Cdh2, Ces1d, Ces1f, Cfd, Chdh, Chrdl1, Chrna5, Chst1, Chst15, Cirbp, Cmbl,
Cmklr1, Cp, Cped1, Cpne2, Crls1, Cryzl1, Cxcl11, Cyp26b1, D3Ertd751e, Dclre1a, Cr2, Dennd2d, Dennd5b, Dhdh, Dlc1, Dock11, Dtx3l, Eif4a2, Eif4e3, Elmod3, Emp1, Enpp5, Enpp6, Hlf, Erbb4,
Ermard, Etv3, F3, Fam13a, Fbxo21, Ffar4, Fggy, Fign, Fmo1, Fnbp1, Fzd1, Ganc, Garre1, Gata6, Gbp11, Gbp7, Glcci1, Gm10157, Gm14425, Gm15422, Gm20775, Gm28661, Gm36378, Gm44917, GM9747,
Gm9816, Gpr146, Gprasp1, Gpx3, Gstt1, Gulp1, Gvin2, Gvin5, H2-Ob, Hexim1, Hipk3, Hnmt, Hnrnpr, Hsd11b1, Hsf3, Ifih1, Il17rb, Il17re, Inpp1, Irs1, Itgbl1, Ivns1abp, Jazf1, Kcna2, Kcnq4,
Kctd21, Klhdc7a, Lama3, Lekr1, Lgals12, Lpar6, Map7d3, Mapk1ip1, Ebf3, Mcmdc2, Meis2, Mnmip1, Mplkip, Mrps35, Mturn, Mtus1, Mycl, Myo1c, Myom3, Ncam2, Ncor1, Ndrg1, Ndufa5, Negr1, Net1,
Nlrc5, Nnat, Nr1d1, Nrg4, Palmd, Pcf11, Pck1, Pde1a, Pde3b, Pdgfd, Pdzd2, Phf7, Phka2, Phldb1, Plag1, Pnisr, Pnldc1, Pnpla2, Podn, Ppargc1a, Ppl, Ppp1r9a, Prdm16, Prex2, Prkag2,
Prr5l, Ptpn14, Ptpn21, Ptprd, Pygb, Rad18, Rad9b, Ralgapa2, Rbbp6, Rgs7, RP24-96N12.4, Sctr, Sec24b, Sfxn1, Sgms2, Sik2, Slc1a3, Slc43a1, Slc44a3, Slfn8, Smarca2, Smarcc2, Snhg11, Snrk, Sod1,
Sox5, Sp1, Spata6l, Sqor, St6galnac5, Stc2, Steap4, Sult1a1, Syne3, Syt14, Taf9b, Tcf7l2, Tdrd3, Thap2, Thap6, Thbd, Timm21, Tle3, Tmem120b, Tmem220, Tmem260, Tmt1a, Tshz2, Tspan12, Ttc14,
Txnip, Uvssa, Vat1l, Vegfb, Vnn1, Vnn3, Zbtb37, Zfp229, Zfp267, Zfp617, Zfp641, Zfp759, Zfp810, Zfp874a, Zfp965, Zfp970, Zfp975, Zfp977, Zfta, Zhx2, Zkscan1, Zkscan8, Zmat1, Zscan26, Zyg11a

Down-regulated or lower (250):
Adamts1, H2bc11, Serpinh1, Tmem132a, Acoxl, Angptl8, Tfr2, Pfkfb4, Fxyd6, Mrc2, Limk2, Unc119, H2ac6, Hp, Traf2, Ctsl, Stk38l, Grid1, Akr1c13, Fhip1a, Cd320, Lbp, Glyctk, Itm2c, Bltp3a,
Rhbdl3, Ina, Adamtsl3, H2az1, Hfe, Ca8, Pak1ip1, Slc8a1, Spdl1, Mgp, Col4a2, Tuba1a, Lrpap1, Kif11, Rnf149, Shroom2, Metrn, Gm28802, Fn1, Hspb6, Ighm, Hapln4, Flrt2, Nhs, Mylk,
Spats2, Tsc22d1, Tlcd4, Cela1, Dpysl3, Pdlim7, Pi16, Rnd2, Irf8, Sap18b, Cep55, Trp53inp2, Ttyh2, H3c13, Gpc1, Gja1, Top2a, Tent5c, Stambpl1, Gm7694, Gm8203, Duoxa1, Ass1, Tmem132b, Kif21b,
Ptger3, Ptx3, Pigs, Slc5a7, Pcolce2, Pea15a, Oxtr, Fam20c, Atp6v0a1, Mapkapk2, Anxa8, Tril, Igfals, Ubd, Islr, Lep, Tmem268, Rbm28, Pam, Cfh, Lcn2, Pawr, C2cd2, Hspa5, Plekhh2,
Steap3, Dbn1, Atp6v0b, Cux2, Hexa, Dnajc6, P2ry2, Metrnl, Krt79, Crisp2, Col12a1, Spc25, Cenpf, Lum, Ncan, 1810055G02Rik, Wnt2, Incenp, Spock1, Tmem100, Sh3pxd2b, Arhgap11a, Lvrn, Cdkl4, Ces1g,
Morf4l2, Hsph1, Mki67, Mfap3l, F7, Il13ra2, Vldlr, Hmox1, Itga7, Mgat5, Tph2, Usp2, Aurkb, Slc7a2, Col15a1, Vac14, Sntb2, Plin2, Tnfaip2, Unc5a, Hdac9, Fstl1, Pdxk, C6, Mapkapk3,
Slc36a1, Bub1, H2ac10, Palld, Lctl, Rhoc, Rrp12, Bmp1, Slc38a4, Plekha6, H2bc18, Lss, Emp3, Tubb5, F10, Ubtd1, Lrg1, Psmd10, Dhcr24, Nrip2, Aadac, Paqr9, Serpina3m, Mtarc1, Fhod3,
Mt2, Vhl, Gpr50, Dcbld2, Mcm5, Mthfd2, Habp2, Traf3, H2-DMb1, Prx, Itpk1, Cox6a2, Sqstm1, H2ac4, Slc16a12, Panx1, Nos1ap, Ldlr, Ehbp1l1, Slc2a10, Dvl3, Map7d1, Pex5l, Cyb561, Rpl34-ps1,
Rab38, Tox3, Chrm4, Kif20a, Tnfrsf12a, Crlf2, Mmp3, Vegfc, Ptprq, Paqr7, Tns3, P3h1, Ddah1, H3c8, Itgad, Col16a1, Plch2, Gm12435, Mt1, Epdr1, Gba1, Tubb2a, Slc41a2, Abcb4, Slc6a6,
Ptprf, Tuba1c, Nfil3, Mogat2, Sez6l, H1f2, Tnfrsf21, Entpd7, Nfkb2, Bicdl1, Kntc1, Pnpla3, Cenpe, Mms22l, Dpp4, Tigar, Mcoln2, Ptgfrn, Castor2, C1qtnf6, Arhgap44, Atp1a4, Fam110c, Serpina3n, Gprin3

Study: GSE136910
